Organism: Homo sapiens
Source: Harmonizome dataset Tahoe Therapeutics Tahoe 100M Perturbation Atlas
Set type: drug perturbation
Association: gene-drug perturbation associations by differential expression of gene following drug perturbation
Measurement: gene expression by RNA-seq

Increased expression (100):
PLCB4 CREB5 HERC4 HDAC9 TXNRD1 ZC3HAV1 CXCL8 IFIT3 IFIT2 FNDC3A NR4A2 SPAG9 RSAD2 DDX60 RIGI CD55 HIVEP2 TNFAIP3 GULP1 FNIP1 UBAP2L IFIH1 SQSTM1 PMAIP1 INHBA
PTPRN2 TPT1 DHRSX OASL FOSL1 ATP1B3 RGS2 NBEAL1 RYR2 DMD JUN FAT1 KDM6B TM4SF1 GCA MAP4K4 MYO10 NOCT ARHGAP26 CYP1B1 VIM TRIO GADD45A RPS6KC1 NR4A3
ABL2 BTG1 LYST KYNU AEBP2 ATF3 PLK2 RASAL2 NR3C1 TBXT RPL37A MYPN ETV3 AKAP12 PPP1R15A BIRC3 PDE3A CXCL2 CLIP1 CAMTA1 HOMER1 LSAMP DUSP10 NAV3 RPL31
GLMN MDM2 SOCS3 SAMD4A CTSL STC1 ADARB2 DNAH14 RAB7A RHOB INTS6 KCNMA1 IFI44 BHLHE40 TIPARP FOSL2 ZNFX1 RPLP1 PER1 SOD2 PHLDA1 CITED2 ZFP36 WARS1 MAP7

Decreased expression (100):
- EFNA5 (ephrin A5)
- HSP90B1 (heat shock protein 90 beta family member 1)
- CDH11 (cadherin 11)
- HSPA5 (heat shock protein family A (Hsp70) member 5)
- PDE4D (phosphodiesterase 4D)
- NAMPT (nicotinamide phosphoribosyltransferase)
- ASPH (aspartate beta-hydroxylase)
- LIMCH1 (LIM and calponin homology domains 1)
- MT2A (metallothionein 2A)
- GAPDH (glyceraldehyde-3-phosphate dehydrogenase)
- PSD3 (pleckstrin and Sec7 domain containing 3)
- EPB41L3 (erythrocyte membrane protein band 4.1 like 3)
- FNDC3B (fibronectin type III domain containing 3B)
- GDA (guanine deaminase)
- NRCAM (neuronal cell adhesion molecule)
- IGFBP3 (insulin like growth factor binding protein 3)
- FN1 (fibronectin 1)
- AGAP1 (ArfGAP with GTPase domain, ankyrin repeat and PH domain 1)
- DOCK4 (dedicator of cytokinesis 4)
- COL5A2 (collagen type V alpha 2 chain)
- NEK7 (NIMA related kinase 7)
- GRAMD1B (GRAM domain containing 1B)
- GPRC5A (G protein-coupled receptor class C group 5 member A)
- HSP90AA1 (heat shock protein 90 alpha family class A member 1)
- FLNB (filamin B)
- CANX (calnexin)
- ERO1A (endoplasmic reticulum oxidoreductase 1 alpha)
- NPAS2 (neuronal PAS domain protein 2)
- SPTBN1 (spectrin beta, non-erythrocytic 1)
- PABPC1 (poly(A) binding protein cytoplasmic 1)
- ELL2 (elongation factor for RNA polymerase II 2)
- RASSF8 (Ras association domain family member 8)
- SCD (stearoyl-CoA desaturase)
- SMYD3 (SET and MYND domain containing 3)
- RBM39 (RNA binding motif protein 39)
- FAM13A (family with sequence similarity 13 member A)
- PYGL (glycogen phosphorylase L)
- NDRG1 (N-myc downstream regulated 1)
- PCBP3 (poly(rC) binding protein 3)
- PTPN12 (protein tyrosine phosphatase non-receptor type 12)
- RTN4 (reticulon 4)
- BIRC6 (baculoviral IAP repeat containing 6)
- SLC2A3 (solute carrier family 2 member 3)
- MFF (mitochondrial fission factor)
- CARD16 (caspase recruitment domain family member 16)
- COPA (coat protein complex I subunit alpha)
- PDLIM5 (PDZ and LIM domain 5)
- LUC7L3 (LUC7 like 3 pre-mRNA splicing factor)
- GFPT1 (glutamine--fructose-6-phosphate transaminase 1)
- PDE10A (phosphodiesterase 10A)
- HSP90AB1 (heat shock protein 90 alpha family class B member 1)
- NBAS (NBAS subunit of NRZ tethering complex)
- CTSC (cathepsin C)
- AGFG1 (ArfGAP with FG repeats 1)
- PPFIBP1 (PPFIB scaffold protein 1)
- ARID4B (AT-rich interaction domain 4B)
- GBE1 (1,4-alpha-glucan branching enzyme 1)
- PDIA3 (protein disulfide isomerase family A member 3)
- TPD52 (tumor protein D52)
- COL8A1 (collagen type VIII alpha 1 chain)
- LMAN1 (lectin, mannose binding 1)
- HNRNPH1 (heterogeneous nuclear ribonucleoprotein H1)
- AP3B1 (adaptor related protein complex 3 subunit beta 1)
- PDIA6 (protein disulfide isomerase family A member 6)
- GPC6 (glypican 6)
- COG5 (component of oligomeric golgi complex 5)
- UBC (ubiquitin C)
- P4HB (prolyl 4-hydroxylase subunit beta)
- WDFY2 (WD repeat and FYVE domain containing 2)
- MAP1B (microtubule associated protein 1B)
- GARS1 (glycyl-tRNA synthetase 1)
- CENPF (centromere protein F)
- CALU (calumenin)
- TBC1D8 (TBC1 domain family member 8)
- SLC7A11 (solute carrier family 7 member 11)
- HELZ (helicase with zinc finger)
- SLC39A8 (solute carrier family 39 member 8)
- MAP3K2 (mitogen-activated protein kinase kinase kinase 2)
- MON2 (MON2 regulator of endosome-to-Golgi trafficking)
- TOP2A (DNA topoisomerase II alpha)
- OSMR (oncostatin M receptor)
- PHF21A (PHD finger protein 21A)
- CD46 (CD46 molecule)
- IL1RAP (interleukin 1 receptor accessory protein)
- AVL9 (AVL9 cell migration associated)
- PGK1 (phosphoglycerate kinase 1)
- HSPD1 (heat shock protein family D (Hsp60) member 1)
- GLIS3 (GLIS family zinc finger 3)
- RERE (arginine-glutamic acid dipeptide repeats)
- PDGFA (platelet derived growth factor subunit A)
- ANXA1 (annexin A1)
- BRWD3 (bromodomain and WD repeat domain containing 3)
- ANKRD11 (ankyrin repeat domain 11)
- ESF1 (ESF1 nucleolar pre-rRNA processing protein)
- MYOF (myoferlin)
- TXNIP (thioredoxin interacting protein)
- RTN1 (reticulon 1)
- BCAR3 (BCAR3 adaptor protein, NSP family member)
- TNPO1 (transportin 1)
- DIAPH2 (diaphanous related formin 2)

Set: Homoharringtonine_NCI-H460
Homoharringtonine perturbation in NCI-H460 cell line (Tahoe Therapeutics)
